Organism: Homo sapiens
Source: Harmonizome dataset CMAP Signatures of Differentially Expressed Genes for Small Molecules
Set type: small molecule perturbation
Association: gene-small molecule associations by differential expression of gene following small molecule perturbation
Measurement: gene expression by microarray

Increased expression (97):
SCN2B, OASL, COX6A2, RGS9, C2orf68, DGKE, MIR9-1HG, AMFR, RASAL2, CAMTA1, PDE3B, GPATCH4, CTDP1, TLE4, VWA5A, LRRC40, DOCK6, MCM3AP, SRPX, GRIK5, G3BP1, ASH1L, RANBP3, FLJ11292, NPIPB15,
NRF1, GLS2, IFI27, TGFB2, PIK3R3, RIPOR1, ZNF16, RIGI, NF1, BIN1, PIP4K2B, IFI6, IFIT1, MUC3A, ORAI2, SMARCA2, KAZN, TNFRSF21, SCARA3, ZNF329, STX7, PPP3R1, GLP1R, NR2F1, SOX13,
BAIAP2, ADAM19, CCPG1, DVL3, CASP2, NOS1AP, ING1, ZNF492, GPC3, ZNF324, ZNF696, SUN2, RBFOX1, NOX1, SASH1, MED15, DDX17, TMEM144, SUGP1, TAOK2, GOSR2, CARD9, TAF4B, RPH3A, SYT12,
TAOK1, GUCY1B2, TMEM51, RAB3IL1, IRF9, SLC8B1, SETD1A, ERG, LARP6, DOC2A, SOWAHC, AK2, PRKAR2A, GTPBP4, XAF1, ZNF573, PACS1, SP100, LDLRAD4, RNF19B, WSCD1, SIK2

Decreased expression (99):
- IRAK4 (interleukin 1 receptor associated kinase 4)
- ATP8B2 (ATPase phospholipid transporting 8B2)
- BPGM (bisphosphoglycerate mutase)
- BCORL1 (BCL6 corepressor like 1)
- GPRC5C (G protein-coupled receptor class C group 5 member C)
- RBM23 (RNA binding motif protein 23)
- SLCO4A1 (solute carrier organic anion transporter family member 4A1)
- SLC25A40 (solute carrier family 25 member 40)
- NPL (N-acetylneuraminate pyruvate lyase)
- NME6 (NME/NM23 nucleoside diphosphate kinase 6)
- GPR87 (G protein-coupled receptor 87)
- ARHGEF9 (Cdc42 guanine nucleotide exchange factor 9)
- NRGN (neurogranin)
- LRRC20 (leucine rich repeat containing 20)
- SPIDR (scaffold protein involved in DNA repair)
- FKBP5 (FKBP prolyl isomerase 5)
- TRAPPC13 (trafficking protein particle complex subunit 13)
- DSCAM (DS cell adhesion molecule)
- MAP9 (microtubule associated protein 9)
- PARD6A (par-6 family cell polarity regulator alpha)
- CCNO (cyclin O)
- ZNF248 (zinc finger protein 248)
- SCUBE2 (signal peptide, CUB domain and EGF like domain containing 2)
- EPHA2 (EPH receptor A2)
- ELMO3 (engulfment and cell motility 3)
- PPP1R3C (protein phosphatase 1 regulatory subunit 3C)
- ASPHD1 (aspartate beta-hydroxylase domain containing 1)
- ZFP30 (ZFP30 zinc finger protein)
- CDR2L (cerebellar degeneration related protein 2 like)
- AUH (AU RNA binding methylglutaconyl-CoA hydratase)
- RECQL4 (RecQ like helicase 4)
- BCAS1 (brain enriched myelin associated protein 1)
- ZNF276 (zinc finger protein 276)
- ZNF35 (zinc finger protein 35)
- MYL5 (myosin light chain 5)
- DDX31 (DEAD-box helicase 31)
- RHPN1-AS1 (RHPN1 antisense RNA 1)
- SLC17A5 (solute carrier family 17 member 5)
- C1orf35 (chromosome 1 open reading frame 35)
- ATAD3A (ATPase family AAA domain containing 3A)
- ZCWPW1 (zinc finger CW-type and PWWP domain containing 1)
- GALT (galactose-1-phosphate uridylyltransferase)
- VPS39 (VPS39 subunit of HOPS complex)
- PANX1 (pannexin 1)
- H2AC11 (H2A clustered histone 11)
- YEATS4 (YEATS domain containing 4)
- BAK1 (BCL2 antagonist/killer 1)
- LMCD1 (LIM and cysteine rich domains 1)
- CIDEC (cell death inducing DFFA like effector c)
- TWF2 (twinfilin actin binding protein 2)
- ARRB2 (arrestin beta 2)
- DET1 (DET1 partner of COP1 E3 ubiquitin ligase)
- LRP3 (LDL receptor related protein 3)
- MXD3 (MAX dimerization protein 3)
- RIBC2 (RIB43A domain with coiled-coils 2)
- PHLPP1 (PH domain and leucine rich repeat protein phosphatase 1)
- ARHGAP11A (Rho GTPase activating protein 11A)
- CALCOCO1 (calcium binding and coiled-coil domain 1)
- LIN7B (lin-7 cell polarity scaffold B)
- METTL4 (methyltransferase 4, N6-adenosine)
- RANGRF (RAN guanine nucleotide release factor)
- ORAI3 (ORAI calcium release-activated calcium modulator 3)
- SMA4
- HSD17B8 (hydroxysteroid 17-beta dehydrogenase 8)
- FOSL1 (FOS like 1, AP-1 transcription factor subunit)
- RWDD3 (RWD domain containing 3)
- PIP5K1C (phosphatidylinositol-4-phosphate 5-kinase type 1 gamma)
- CEMIP2 (cell migration inducing hyaluronidase 2)
- SNHG20 (small nucleolar RNA host gene 20)
- DYNC2H1 (dynein cytoplasmic 2 heavy chain 1)
- TM7SF3 (transmembrane 7 superfamily member 3)
- DHX35 (DEAH-box helicase 35)
- NECAP2 (NECAP endocytosis associated 2)
- WARS2 (tryptophanyl tRNA synthetase 2, mitochondrial)
- ZMAT3 (zinc finger matrin-type 3)
- DKFZP586I1420 (uncharacterized protein DKFZp586I1420)
- MFSD12 (major facilitator superfamily domain containing 12)
- PIGL (phosphatidylinositol glycan anchor biosynthesis class L)
- VWA1 (von Willebrand factor A domain containing 1)
- CTAGE9 (CTAGE family member 9)
- TNRC6B (trinucleotide repeat containing adaptor 6B)
- NSMF (NMDA receptor synaptonuclear signaling and neuronal migration factor)
- ZMYM3 (zinc finger MYM-type containing 3)
- RHBDF2 (rhomboid 5 homolog 2)
- ACVR2B (activin A receptor type 2B)
- SLC35H1 (solute carrier family 35 member H1)
- SEC61A2 (SEC61 translocon subunit alpha 2)
- MINDY3 (MINDY lysine 48 deubiquitinase 3)
- TMA16 (translation machinery associated 16 homolog)
- KRABD4 (KRAB domain containing 4)
- MITF (melanocyte inducing transcription factor)
- GTF2A1 (general transcription factor IIA subunit 1)
- ALDH3B1 (aldehyde dehydrogenase 3 family member B1)
- NES (nestin)
- STEEP1 (STING1 ER exit protein 1)
- ZNF767P (zinc finger family member 767, pseudogene)
- C5 (complement C5)
- SLC12A8 (solute carrier family 12 member 8)
- POLI (DNA polymerase iota)

Gene list: pargyline-7016
